Rucaparib (phosphate)_CHP-212
Homo sapiens, Harmonizome dataset Tahoe Therapeutics Tahoe 100M Perturbation Atlas

Rucaparib (phosphate) perturbation in CHP-212 cell line (Tahoe Therapeutics)

Set type: drug perturbation
Association: gene-drug perturbation associations by differential expression of gene following drug perturbation
Measurement: gene expression by RNA-seq

Increased expression (100):
- IGF2 (insulin like growth factor 2)
- FAM13A (family with sequence similarity 13 member A)
- GAPDH (glyceraldehyde-3-phosphate dehydrogenase)
- PABPC1 (poly(A) binding protein cytoplasmic 1)
- HELZ (helicase with zinc finger)
- VEGFA (vascular endothelial growth factor A)
- DDIT4 (DNA damage inducible transcript 4)
- UBR5 (ubiquitin protein ligase E3 component n-recognin 5)
- SEPTIN9 (septin 9)
- NDRG1 (N-myc downstream regulated 1)
- RPL37A (ribosomal protein L37a)
- KMT2C (lysine methyltransferase 2C)
- KMT2E (lysine methyltransferase 2E (inactive))
- RPS6 (ribosomal protein S6)
- RPL35A (ribosomal protein L35a)
- P4HB (prolyl 4-hydroxylase subunit beta)
- RBPJ (recombination signal binding protein for immunoglobulin kappa J region)
- MDM2 (MDM2 proto-oncogene)
- ZMIZ1 (zinc finger MIZ-type containing 1)
- SPARC (secreted protein acidic and cysteine rich)
- ACTG1 (actin gamma 1)
- SOX9 (SRY-box transcription factor 9)
- GOLGA4 (golgin A4)
- PPM1D (protein phosphatase, Mg2+/Mn2+ dependent 1D)
- FTH1 (ferritin heavy chain 1)
- AKAP12 (A-kinase anchoring protein 12)
- RPL17-C18orf32 (RPL17-C18orf32 readthrough)
- GBE1 (1,4-alpha-glucan branching enzyme 1)
- RPS2 (ribosomal protein S2)
- HILPDA (hypoxia inducible lipid droplet associated)
- HSP90AA1 (heat shock protein 90 alpha family class A member 1)
- RPS8 (ribosomal protein S8)
- MEF2A (myocyte enhancer factor 2A)
- RPS12 (ribosomal protein S12)
- ANXA2 (annexin A2)
- FNBP1 (formin binding protein 1)
- RPL34 (ribosomal protein L34)
- PTMA (prothymosin alpha)
- WSB1 (WD repeat and SOCS box containing 1)
- NCOR2 (nuclear receptor corepressor 2)
- PKM (pyruvate kinase M1/2)
- EEF2 (eukaryotic translation elongation factor 2)
- EIF4G2 (eukaryotic translation initiation factor 4 gamma 2)
- MARCHF6 (membrane associated ring-CH-type finger 6)
- RPL27 (ribosomal protein L27)
- QKI (QKI, KH domain containing RNA binding)
- RPS19 (ribosomal protein S19)
- PHIP (PHIP subunit of CUL4-Ring ligase complex)
- HNRNPA2B1 (heterogeneous nuclear ribonucleoprotein A2/B1)
- DTNA (dystrobrevin alpha)
- LUC7L3 (LUC7 like 3 pre-mRNA splicing factor)
- TRIB2 (tribbles pseudokinase 2)
- SREBF2 (sterol regulatory element binding transcription factor 2)
- DSCAM (DS cell adhesion molecule)
- SQSTM1 (sequestosome 1)
- PFN1 (profilin 1)
- RPL7 (ribosomal protein L7)
- RPL38 (ribosomal protein L38)
- RPS3 (ribosomal protein S3)
- PFKFB4 (6-phosphofructo-2-kinase/fructose-2,6-biphosphatase 4)
- RPL26 (ribosomal protein L26)
- RPL28 (ribosomal protein L28)
- ERO1A (endoplasmic reticulum oxidoreductase 1 alpha)
- MYCN (MYCN proto-oncogene, bHLH transcription factor)
- NFE2L1 (NFE2 like bZIP transcription factor 1)
- RPL19 (ribosomal protein L19)
- BHLHE40 (basic helix-loop-helix family member e40)
- ANGPTL4 (angiopoietin like 4)
- TRA2A (transformer 2 alpha homolog)
- LMNA (lamin A/C)
- RARA (retinoic acid receptor alpha)
- WAC (WW domain containing adaptor with coiled-coil)
- POTEF (POTE ankyrin domain family member F)
- CASC3 (CASC3 exon junction complex subunit)
- EEF1A1 (eukaryotic translation elongation factor 1 alpha 1)
- RLF (RLF zinc finger)
- OGA (O-GlcNAcase)
- MLLT10 (MLLT10 histone lysine methyltransferase DOT1L cofactor)
- PPP1CB (protein phosphatase 1 catalytic subunit beta)
- SSBP3 (single stranded DNA binding protein 3)
- RYBP (RING1 and YY1 binding protein)
- SLC2A3 (solute carrier family 2 member 3)
- SLC6A6 (solute carrier family 6 member 6)
- PDS5B (PDS5 cohesin associated factor B)
- CCNL1 (cyclin L1)
- RPS14 (ribosomal protein S14)
- RPL36 (ribosomal protein L36)
- WDR45B (WD repeat domain 45B)
- NUP58 (nucleoporin 58)
- SLC2A1 (solute carrier family 2 member 1)
- NAP1L1 (nucleosome assembly protein 1 like 1)
- NME2 (NME/NM23 nucleoside diphosphate kinase 2)
- SLC16A3 (solute carrier family 16 member 3)
- RFX2 (regulatory factor X2)
- KDM3A (lysine demethylase 3A)
- CXXC5 (CXXC finger protein 5)
- PPFIBP1 (PPFIB scaffold protein 1)
- NIPBL (NIPBL cohesin loading factor)
- DHX9 (DExH-box helicase 9)
- RSRC2 (arginine and serine rich coiled-coil 2)

Decreased expression (100):
NRG1, LSAMP, SYT1, NALF1, EXT1, DDX1, RBMS3, LINGO2, NCAM2, LRFN5, LIMCH1, PTPRD, NREP, HSPA5, GULP1, BCAS3, CPED1, FMN1, DLC1, CEMIP, FRMD4A, LGR5, ZBTB20, KLHL13, COL3A1,
PLAT, TMTC2, CACNA2D1, RNF213, MBD5, BPTF, ZNF804A, PRKCA, THSD4, COL4A5, CADM2, ANTXR1, TCF7L2, AOPEP, TPST1, GREM2, HNRNPU, PTPRK, MAPK10, ATRNL1, AUTS2, SLIT2, PDE3A, PCDH9, DNAH14,
UNC5C, BMPR2, VCL, GPC5, PHF14, DKK2, TAS2R14, ITGA1, IMMP2L, COL4A6, CUX1, NRP1, CACNB2, CEP350, LRBA, NCOA7, NBEA, AEBP2, PLCB1, VMP1, STXBP5, AFF3, ANKS1B, ZFC3H1, HAND2,
DNM3, KCNIP4, SCN9A, PLPP1, PTPRG, GLI3, ST6GALNAC3, ADGRG6, ARHGAP24, PHF3, TRPS1, PLEKHA5, EDEM3, BICD1, IFI16, SIK2, TRMT11, PARP14, ADGRB3, VIM, ANTXR2, TPM1, EXOC4, FOXP1, PTPRE
